Set: BRD-K73706189
Species: Homo sapiens
Database: Harmonizome dataset LINCS L1000 CMAP Chemical Perturbation Consensus Signatures
Set type: small molecule perturbation
Association: gene-small molecule associations by differential expression of gene following small molecule perturbation
Measurement: gene expression by L1000 assay

Increased expression (250):
RPS4X, PDS5B, CREB1, TBC1D1, MOK, ATP4B, CPVL, RRAGA, LIPF, KIF5C, GMDS, PMEL, NIT1, ERBB4, SIM2, WRN, FBXO41, MEPE, FGFR3, SLC29A1, ROPN1B, LYPD3, INA, CSTA, APBB1IP,
PPP1R1A, TTLL4, SLC12A5, ADCY2, TSPYL5, ZNF334, VAV1, DCT, CBFA2T2, SELL, CNNM1, RFX1, CLDN8, PTMA, NUDT11, OGFOD2, TCL1A, DEAF1, ANKRD36, EIF3F, OPRK1, MNX1, SRF, SLC7A7, B4GALT1,
RPS13, NBPF10, FZD3, RPL39, SPANXD, SIDT1, CBX6, NOTCH2, GABRB1, TYR, STAG3, LOC202181, RPS27, TAF1C, IRF5, COASY, LOC155060, GABBR1, SUPT5H, RUBCNL, EYA2, CTNNBIP1, SLC37A4, ZNF638, FZD7,
RAB3D, VTCN1, CDC42SE1, TTLL12, PCSK1N, CA14, FAM184A, C11orf24, PTPRJ, IFNB1, ARF5, STK11, IDE, TNFSF8, ZBTB7B, ARHGEF9, ZNF33B, CASD1, TUBGCP2, KDM5B, CBLIF, SERHL2, GIP, SOX10, ATP4A,
SPEG, CD4, AKAP13, FXYD6, RPS27A, RPL34, CBS, PLXNB2, DNAJC13, HMGN1, GRTP1, BSPRY, HRK, CD300C, OPLAH, SLC15A2, TRIP6, ATXN10, MGAT1, MTREX, PPP1R13L, NCAPD2, EPHB6, TAF6, YWHAE,
SNTA1, GABRP, OGFR, CAPN10, APH1B, PSMD4, CD1D, CD68, MUS81, GPR63, ARNT2, MGAM, SYCP2, PIK3C2G, FGD1, SLC2A10, CROT, FOXC1, DGKD, CLSTN1, CHKA, PRKD3, HSP90AA1, CLCN7, EHF,
RNPEPL1, PREB, NXF2, ADNP2, NAXD, CEBPA, KRT81, UBE2E3, LRCH4, SLC9A2, TSPAN4, ACTN1, CD74, PILRB, CSDE1, SYNGR3, SGSH, PRKAR1B, GNB3, AHDC1, BARX2, AGPAT3, RPL30, CAPG, IL4R,
ZNF106, CYP2R1, SMARCB1, GNPDA1, AKR1B1, VWA7, GNG7, SETX, ARHGEF10L, DCLK1, CUX2, TOP3B, ALDH1L1, ERBIN, CHCHD2, PRUNE1, PPP3CA, PLEC, ZHX3, EREG, SFMBT1, KCNE2, DRC11, DOC2A, PIK3R1,
DGKQ, PDLIM7, MAP3K10, CCL1, RAD52, GRIN1, ZBTB14, ZNF204P, STARD7, SLC12A1, ACTR3B, DIP2C, PORCN, SMAD4, SPG21, CAPN1, FUCA1, WASF3, ADGRE1, CUL1, LHFPL2, SCN2A, RXRA, DZANK1, MARK2,
BTBD2, ESRRG, ESRP1, CADM1, MAP3K1, H2AC14, DRD5, SV2B, HOOK2, WNT5B, MYO5A, KHSRP, PPP1R17, NRTN, CAMKV, JAK2, C1orf159, PIDD1, RBM47, GCNT1, TCOF1, SDCBP, PROP1, NAA50, MAN1A2

Decreased expression (252):
MAPK13, CCL2, LAMA3, TBXA2R, ITGA9, WBP4, F2RL3, TRH, LAMA2, TRPC6, TNIP2, PSMD7, TXK, BPNT1, DUSP14, PSG4, WRNIP1, LIMS1, GALNT6, NYX, TWF1, TDG, ZBED2, OLAH, INHBC,
AVIL, PGBD5, STX18, PSG1, TMPO, IL20RA, EBF2, ZNF536, RXYLT1, F2RL2, ACSL5, SHB, EMC7, TMLHE, CHD2, TCIM, HFE, PIGG, DRAM1, ITIH5, PRRG1, CUTA, BAG5, FBXO21, WNT11,
ANGPTL2, PGRMC1, LGALS13, DENND2D, PCDH11X, CD248, WNT2, IL21R, EIF2B3, SCN11A, BDKRB1, MRPS15, NCALD, CLCN5, NAE1, DNAH2, SLC18A1, DEPDC1B, CTAGE1, NDUFAF4, FILIP1L, AIFM1, IL36G, XPOT, PEX3,
IL36RN, ANOS1, TAS2R9, DPP4, NHS, EPS8, ANAPC5, MED13, SPRY4, PSG7, MMP10, COX7A2, PPP2R2B, PANX1, MTRR, FYN, CPSF6, LIMA1, ZNF770, VBP1, LIMS3, RPS6KA1, ICAM1, AIPL1, CCL22,
PDE1C, RNF34, LAGE3, DCSTAMP, PSG9, PAIP1, ZNF695, IRF1, GP5, FBLN5, CTNNA2, PDCD1LG2, PPP1R12B, RASSF1, ZW10, SERPINB1, CH25H, INO80D, STK17A, MMP12, CHRDL1, EBI3, FGF20, TBC1D2B, SCN9A,
OR3A2, LINC00588, SH3PXD2A, KIF5A, AMMECR1, TTC23, SLC2A1, SLC19A3, NEU2, TAAR5, DYNC1LI2, HDAC4, PPM1A, ACE2, MCUR1, SAMD4A, LEPROT, TAF5L, GUCY1A2, MPPE1, SDHA, GDF10, COL21A1, DDX52, TPH1,
TAS2R16, GPR4, PITX2, HTATSF1, FKTN, FLRT3, ENOX1, SLC24A3, MMP26, PRKACG, POLA1, CD46, ADRA2A, ETNK1, OR2S2, PLS1, CCDC28B, ITGA4, CAMLG, RFTN1, HSPB8, HIGD1B, FGF3, ANK1, VDAC2,
TFB2M, ECI2, GRM6, SDF2, SSR4, CFI, VWA8, SLC26A2, ARL15, CXCR4, POP5, DAB2, MAFF, DAD1, SFTPB, SPRY2, DEFB4A, UQCRC2, NR2C1, CDH5, PYHIN1, SLC5A1, ITGA1, OPA3, NDNF,
RIC8B, GPR153, CNR2, KLK12, FASTKD5, NGFR, GP2, PCBD1, SLC34A2, BRD2, HOMER2, USP14, INTS13, GDAP2, BABAM1, GTPBP8, ERGIC2, GATC, MFAP4, TNFSF14, GRM8, AKT1, CPB1, FRMPD1, TM9SF3,
SCGN, ROBO1, TAS2R13, QPRT, CIAPIN1, NUP42, SLC10A3, ARHGEF3, LAMC3, ISLR, KRAS, TSPAN12, QPCTL, TIE1, RET, DHRS7, GARRE1, OR10H3, KXD1, H2BC15, CHAD, CD3E, CDK17, CHODL, PWP1,
SERPINA6, FERMT1
